# Cell-essential genes in SF295

Organism: Homo sapiens
Source: BioGRID ORCS
Library: Human CRISPR Library v.1.1 (CRISPRn, knockout, Cas9)
Format: Pool, negative selection
Genes scored: 17995
Analysis: BAGEL
Hit criterion: Score.1 (Bayes Factor) > 0.0
Study: Behan FM (2019), PMID 30971826

Genes with a Scaled Bayesian Factor (BF) greater than 0 were identified as fitness genes (hits) for this cell line in this CRISPR screen. The modified BAGEL analysis computed gene-level BFs by the sgRNAs by averaging them instead of summing them. A 5% FDR threshold was used.

Hits (1996):
METAP1, MED6, MED4, MED20, MED11, MARS2, MAK16, MAD2L1, LSM5, LSM3, LSM2, LRR1, LONP1, LCE1E, KIF23, KIF11, ISCA1, ILF3, IARS1, HSPA9, H2BC15, H2BC7, H2BC3, HEATR1, GTPBP4,
GTF2E1, GTF2B, GTF2A2, GSPT1, GPX4, GPN2, GINS4, GINS1, GGPS1, FAU, FARSB, FAM86B1, ESPL1, ERH, ERCC3, ELAC2, EIF5A, EIF4E, EIF4A1, EIF3B, EIF3A, EIF2B5, EIF2B2, EIF1AX, EEF1A1,
DTL, DKC1, DHX9, DHDDS, DDX54, DBR1, DARS1, CTDP1, INTS11, CPSF3, COPS5, COPB2, COPB1, CHMP4B, CHMP2A, CDK9, CDK7, CDK1, CDC7, CDC27, CCT8, CCT6A, CCT3, CCNK, SPOUT1,
BRF2, BMS1, BIRC5, BCL2L2-PABPN1, BANF1, AURKB, ATP6V1A, ATP5F1D, ATP5F1B, ATP5F1A, ATP2A2, ARIH1, ANAPC10, ANAPC1, ALG2, TSLIG1, ALG1L1P, YARS1, ALG1, XRCC6, ACTR10, XAB2, ACTL6A, WEE1, ABCE1,
WDR77, WDR74, WDR43, WDR33, WDR1, VRK1, VPS25, VCP, UFD1, UBL5, UBIAD1, UBE2I, UBA52, U2AF1, POLR1F, TUBGCP4, TTC27, TRMT112, TRAPPC3, TRAPPC1, TOP3A, TOP2A, TIMM9, TICRR, THOC2,
TCP1, TBC1D3F, SUPV3L1, STX5, SSU72, SSRP1, SRSF3, SRSF2, SRP54, SPCS3, SOD1, SNRPG, SNRPF, SNRPE, SNRPD3, SNRPD1, SNRPA1, SMU1, SMG6, SMC4, SF3B5, SF3B3, SF3B2, SF3B6, SF1,
SEC61A1, SEC13, SBDS, SARS1, SACM1L, RUVBL2, RTF2, RSL24D1, RRN3, RRM1, RPSA, RPS8, RPS7, RPS4X, RPS3, RPS29, RPS28, RPS23, RPS21, RPS20, RPS19, RPS18, RPS16, RPS15A, RPS15,
RPS14, RPS13, RPS12, RPS11, RPP38, RPP25L, RPLP2, RPL8, RPL7, RPL5, RPL37A, RPL36A, RPL34, RPL32, RPL31, RPL30, RPL3, RPL27A, RPL26, RPL24, RPL23A, RPL23, RPL19, RPL18A, RPL17,
RPL15, RPL13, RPL12, RPL11, RPAP1, RPA3, RHEB, RGPD6, RCL1, RBMX, RBM14, RANGAP1, RAN, RAB1A, QARS1, PUF60, PSMG4, PSMC3, PSMB4, PSMB2, PSMA6, PSMA3, PSMA2, PRPF38A, PRPF19,
PRELID1, PRAMEF6, PPAN, POP5, POLR3B, POLR3A, POLR2K, POLR2F, POLR2B, POLR2A, POLD1, PNPT1, PMF1, PLK1, PKMYT1, PHF5A, PHB2, PHB1, PFDN6, PCNA, PAK1IP1, PAFAH1B1, ORC6, NUTF2, NUBP1,
NPIPA5, NOP58, SNU13, NEDD8, NCBP2, NCBP1, NAT10, NARS1, NAA50, MRPL21, MRPL57, SCFD1, RPS27A, INTS6, MARS1, CDC16, COX17, UBTF, SS18L2, AK6, GTF2E2, EEF2, CNOT3, OGT, SPC25,
RPL36, GUK1, SF3A3, RPS5, MYC, MED18, NELFCD, ALDOA, CENPK, RBM25, PRMT1, POP1, MFN2, MFAP1, BUB3, PPWD1, DDX21, KIF4A, DDX47, TIMM10, PSMA1, VARS1, POLR2C, IGBP1, MRPL47,
IPO13, BYSL, NOP16, TSR1, TONSL, POLR2G, KIN, WDR18, CPSF2, RACK1, NIP7, CKAP5, PSMD11, NIFK, LAS1L, GINS2, TUFM, RFC5, FOXF1, DIMT1, TRNT1, MDN1, EFL1, DDX56, MRPL45,
EIF3F, DDX49, PRC1, RAE1, CENPM, COQ4, LYRM4, CCNA2, SARS2, RRS1, ZPR1, WDR75, CAPZB, NHLRC2, TSG101, RACGAP1, TAF1C, EIF6, COX6C, NOP9, CARS1, SRSF7, MED28, CLP1, OPA1,
CIAO3, UTP6, TRAPPC8, MRPS16, INTS9, FBXO5, PRPF4, RBBP4, RPL6, DHX37, ERCC2, DAD1, DYNC1I2, POLRMT, USP39, LRPPRC, SRBD1, MED27, MED30, SPC24, MRPL55, PREB, ARMC7, SRP19, CPSF6,
HMGCR, CENPW, MRPS34, RPL38, SAMM50, MRPL17, TPT1, TERF1, TIMM23, RCC1, PSMD6, PSMA7, CIAO2B, DMAP1, WDHD1, TMED10, SUPT16H, PCYT1A, NSF, EIF3I, UXT, UTP20, LARS1, PSMC4, H3C14,
PRELID3B, PTPN11, TSR2, CHEK1, TBCB, RBX1, PDRG1, RPA1, EIF4A3, EIF3M, SNAPC1, MTG2, NSL1, HNRNPH1, TUT1, SNRNP25, POLR3H, EIF3D, H3C13, DNM1L, TOP1, KAT8, MYH9, ATR, H2AC14,
TWNK, NOTCH2NLA, ATP5F1C, SUPT5H, HAUS6, ENY2, MCM2, LUC7L3, CDC45, ATP5PB, ARL2, CDC42, SRSF1, NRDE2, MCM6, RPF2, SNW1, ECD, ZWINT, PSMA5, PPP4C, CLSPN, SNRNP200, POLR3F, SYVN1,
CHCHD4, TAF1B, SART3, U2AF2, UPF2, RSL1D1, MTBP, GRPEL1, DDX20, FEN1, NCAPG, VPS28, PSMB5, PPIL2, HSCB, HNRNPL, SPCS2, C19orf53, NDUFC2, METTL17, PRPF8, PRPF38B, CENPA, ISCU, RTCB,
TPX2, MPHOSPH10, TRMT5, PSMB3, GLRX5, AFG2B, CDT1, RAD21, RINT1, EXOSC6, AAMP, GPN1, TFB1M, ABCB7, DNAJC9, TOPBP1, PSMA4, NOP56, DDOST, TOMM22, NOPCHAP1, NOL6, NDUFS2, COX6B1, COX7B,
CDIPT, WDR46, PSMC6, NPLOC4, DYNLRB1, TARDBP, DAP3, CRNKL1, MRPS26, MTPAP, PRIM1, ELOC, CEBPZ, BCAS2, GTF2H1, FNTB, ALG14, VARS2, RIOK2, VMP1, ORC3, TXNL4B, PPIL4, LTO1, SCAP,
XRCC5, NAPA, AARS1, WDR12, RPL10A, RBM17, DNAJC11, PARS2, FIP1L1, NUS1, POLR2L, SNRPD2, POTEM, FAM50A, MRPL41, EFTUD2, POLR1H, XRN2, DDB1, COPA, MCM5, HAUS1, CHAF1B, UTP23, LETM1,
CHCHD1, QRSL1, PDCD7, SEM1, PDPK1, NOL9, MAT2A, SKIC8, IMP4, BMPR1A, MTOR, METTL16, MRPS12, AQR, NEDD1, SF3B4, NDUFV1, ZBTB11, HMGCS1, CIAO1, DDX51, CCNH, NDUFC2-KCTD14, PWP2, PRPF31,
RPLP1, NUF2, CSNK1A1, ATP6V0C, HYPK, KRR1, EXOSC2, PDCD11, INCENP, MRPL4, SUPT6H, RPL27, SF3B1, PRMT5, HJURP, RRP7A, NOP2, MED12, SNRNP27, DUT, EXOSC3, KCMF1, SNRPB, MRPL34, PDCD6IP,
OSGEP, NGDN, SLC25A3, UTP25, NVL, EPRS1, DDX18, TTC4, CDC73, GEMIN4, MTREX, ATP5MG, NUP93, PTPN23, POLR3K, NSA2, PPP1R12A, MED17, ORC4, TAF6L, GET4, SRSF11, HAUS4, RPL18, RFC4,
CTC1, UFC1, SCD, GTF2H2C, PNO1, HAUS5, PCBP1, PSMB7, ATP6V1B2, ABT1, SEC61G, MRPL40, UTP4, UTP15, HNRNPK, MED31, HAUS7, MRPL43, GRWD1, CRCP, PCID2, ISG20L2, COPS2, RAD51, RPL4,
COPZ1, GNL3, CSNK2B, SKP1, HAUS2, MRPL44, SLIRP, RPS24, GTF3C5, RPL21, LSM4, TIMELESS, PSMD2, SNAPC3, DNMT1, CCNC, ATP6V1E1, YBX1, ELOB, EIF2B3, DBF4, CYCS, MMS19, RPL7L1, NDOR1,
FCF1, EIF3J, SNAPC2, TUBGCP3, NUCLEOLIN, ISY1, SNRPB2, RFC3, KNL1, RABGGTB, PSMD4, POLR1E, ARPC4, BUD23, INTS4, POLE, PPIA, ISY1-RAB43, TUBB, SNAPC5, EIF1, POLR2D, EIF2B4, DCLRE1B, RPP30,
EIF1AD, HDAC3, MRPS25, MRPL24, TAF12, NDUFB9, BCS1L, GATB, POLR1C, DHX15, CCND1, PGD, ZCCHC9, MLST8, SNF8, KPNB1, NUP133, HAUS3, THOC7, CDC123, RHOQ, NOP14, GARS1, CCT2, GTF3C4,
H2AC17, GET3, WDR82, MET, NPM1, HSPD1, TUBA1B, CTR9, RPLP0, VIRMA, SF3A2, MRPS22, CCT7, EXOSC4, SDE2, CLNS1A, WARS1, TXNL4A, RUVBL1, RPS9, RNMT, PSMB1, PPP1CB, POLR3C, NUDT21,
NOC4L, KARS1, IMP3, FARSA, EIF2S3, DDX10, CTNNBL1, POLA2, FDXR, GFM1, NOL10, ANAPC4, RIC1, TRAPPC2, CDC5L, WDR70, MRPS14, NXF1, BOP1, PES1, NAA38, RMP64, NUBP2, MRPL53, ETF1,
MRPL28, DR1, WARS2, CDC23, SYMPK, WDR3, MRPL37, UQCRC2, MCM3AP, COA5, MRPL39, ACTR2, CTCF, USP5, YJU2, URI1, NRF1, MRPS23, PMF1-BGLAP, INTS7, MRPL9, KRTAP5-10, SDAD1, SBNO1, AFG3L2,
GTF3C2, PPP2R1A, PFDN2, TFIP11, DTYMK, UTP18, HNRNPU, GEMIN7, NDUFS7, NOC2L, PSMD14, GPHRB, TAF10, TAF1A, RNF20, CSTF3, SYS1, SLC31A1, NAA20, GOSR2, LSM10, DSN1, NFU1, BRD4, YARS2,
RPP14, PSMB6, PSMD13, PPA1, COX5A, TBCD, NELFB, MTIF2, AARS2, RRM2, THG1L, TFAM, TIMM44, WTAP, DCTN6, CDC20, COG1, MRPL38, NDUFS1, LAGE3, CPSF1, YKT6, POP7, COG3, MRPS18A,
UBE2N, SPRTN, ZNHIT2, MRPS10, NPAT, TXN, CUL3, FNTA, MRPS6, TBL3, HCFC1, NDUFS8, MTG1, WDR36, UPF1, FXN, MRPL32, RPP21, AIFM1, TUBGCP2, DDX59, NUP160, H2BC4, NDUFA8, DOHH,
LTV1, MRPL36, SMC2, ATXN10, TEFM, RRP1, STRAP, SEPSECS, CENPN, POLR2I, BRIX1, NARS2, MZT1, GRB2, TARS1, HEATR3, ANKLE2, RMP24, GTF2F2, UQCRC1, IDH3A, TRAPPC11, RPL35A, POLD3, RRP9,
TTC1, NUMA1, INO80, BRF1, DNAJA3, DYNC1H1, NCAPH, PSMD3, POLR1B, MAX, TELO2, SAP18, TP53RK, MRPL20, PRPF40A, U2SURP, UBA2, TRAPPC13, SF3A1, TUBGCP5, YAE1, RBM22, NDUFAB1, ACIN1, DPH3,
SFPQ, EDF1, ZNG1A, BOLA3, PABPC1, TTK, WDR83, MVK, NUP214, EXOSC9, TUBGCP6, METTL14, RPS6, NDUFA6, GEMIN8, SETD1A, ATP5PO, MRPL49, CENPC, ELP1, DROSHA, ESS2, PAM16, CDK11A, RPL14,
ORC5, CTDNEP1, GTF3C1, BUD31, DNM2, CCNL1, EIF3G, SLC35B1, GNL3L, ARCN1, COPE, MRPL48, MRPS2, UBE2L3, CCT4, SAE1, KIF18A, PSTK, POLD2, NOL8, NUP107, EIF4G2, RPS25, MASTL, MRPS27,
MED9, ARPC3, DHPS, INTS2, FDX2, DGCR8, TEX10, PGAM4, EIF3E, EIF3C, PWP1, THOC5, USP17L5, RPL35, MRPL23, INTS8, PTTG1, LARS2, MED19, NGRN, CINP, IBA57, HARS1, NBAS, TUBA1C,
RNF113A, TMEM242, TRMT6, LSG1, NDUFB7, PNN, PCBP2, RFC2, OIP5, GOLGA6A, MRPL16, ARFRP1, IARS2, H2BC13, TRAPPC5, ELP2, ABCF1, DONSON, SENP6, GMPPB, NKAP, TRUB2, TOMM40, ANAPC5, INTS12,
RPA2, NOLC1, CFL1, UBAP1, PMPCB, CFAP298, CCDC86, RPL13A, EXOC3, GPKOW, DHX16, MCAT, RNGTT, PYURF, DCTN5, GEMIN6, CDC37, RPF1, NOP10, ZC3H8, UTP11, PGGT1B, NUP155, WDR5, PGS1,
SOD2, MMS22L, NHP2, COPS8, FURIN, H2BC9, NUP85, MRPL22, RIOK1, DDX52, SRCAP, GTF2A1, RBBP5, MRPS24, RRP15, PHAX, CHAF1A, ISCA2, TRMT10C, CENPE, FASTKD5, POT1, CHORDC1, TTI2, GNB1L,
COPS4, SLC39A7, SURF4, SRP14, EIF3CL, GABPB1, PPIE, POLR2H, SSBP1, DNAAF10, TFB2M, GEMIN2, RPS2, MRPL11, COX11, PRAMEF5, ZNF335, PCF11, LSM11, TAMM41, IPO7, RMI1, SMG1, DPAGT1, NLE1,
AASDHPPT, RPAP2, KANSL2, GBF1, MYBBP1A, ZBTB35, TBCA, EXOSC7, NRBP1, EIF2S1, SNRNP35, ZNF705D, HSPA13, EIF2S2, DDX28, NDUFB4, UQCR10, TTI1, PFDN5, RBM19, XRN1, PPP2CA, MRPL18, TIMMDC1, MED21,
CHERP, GPHRA, NDUFAF3, TRRAP, PSMG3, RBBP6, BET1, NDUFC1, USP37, RPS10, URM1, KRTAP5-6, SPDL1, ATP6V1C1, LIN52, PLRG1, VDAC1, MED14, NAA15, MAP3K7, MBTPS1, CSE1L, GPS1, POLR2E, OSBP,
THOC1, AATF, UBE2G2, RABGGTA, CMTR1, SLU7, ALG11, MCRS1, THOC3, NMD3, MRPS35, HCCS, SRSF10, DNAJC17, MCM3, RPS19BP1, INTS10, RPTOR, SMARCA5, ORC1, MTFMT, MTRF1L, COX20, NELFA, VPS13D,
SLC7A6OS, UBB, TMEM126B, MRPS5, KDM8, METAP2, CWC22, TRIM37, SCO2, GADD45GIP1, GPN3, WDR48, LSM6, PISD, PTPMT1, SRP9, RPL28, HNRNPC, RPL10, EIF5, SON, TIMM13, POTEJ, FARS2, COX7C,
NDUFA9, UBA1, THAP5, CEP55, NOB1, ATP6V1G1, BRAT1, RPP40, ATP5MF, NAA10, DNTTIP2, MIS18BP1, RPN2, MED26, AFG2A, MOCS3, SNRNP70, NOL7, SNAPC4, INTS15, DCTN3, DDX24, GNL2, ALYREF, TINF2,
DARS2, TNPO3, DHX8, ACTR3, TMA16, EBNA1BP2, PTBP1, DICER1, INTS5, ZNF705G, DCTN4, MNAT1, DIS3, PRPF6, MRPL10, POLE2, CLTC, HSPA8, CCT5, EARS2, MRPL54, SART1, SMG5, RPAP3, NDUFS5,
H3C15, FOXK1, BNIP1, ATP6V1D, ATAD5, PRAC1, RBBP8, CCDC59, SMC1A, MCM7, AIRIM, PDSS1, NDUFA11, CENPL, RFT1, CDK6, PSMG2, SNUPN, MRPL50, TRNAU1AP, STX18, SOS1, HINFP, COXFA4, SUDS3,
MED7, PPP1R2, NDUFA5, WBP11, ZNF143, TPRKB, ATP6V0D1, NDUFA1, INTS13, ARF4, SRPRB, CTU1, DDA1, MED10, MCMBP, PGK1, TAF5, IPO9, KTI12, CTU2, ACTG1, CHD4, RARS1, MRPS30, GTF2H2,
NASP, POP4, COP1, CHMP3, ZNHIT3, KRTAP4-11, SRF, TAF1D, RGP1, EIF5B, 729574, UBA6, ITGAV, VHL, LIMS4, GTF2H4, DHX30, ELP3, CYB5B, MRPS33, MIPEP, PA2G4, ATP5PD, GEMIN5, GFER,
RBM8A, AHCTF1, UFL1, NDUFAF7, SLBP, SGO1, TMA7, TADA1, PRPF18, HAUS8, SLC25A26, GFM2, SUGT1, URB1, MRPL3, NACA, CELSR2, EEF1B2, NDUFA10, POLR1G, DHX35, EXOSC5, PPP1R11, ATP5PF, NAA25,
TTF1, AURKA, RTRAF, KIF14, ARNT, ZNF593, SCO1, COQ2, SERBP1, RTF1, METTL3, MRPS21, PPP1R15B, MPHOSPH6, MRPS18C, TIMM29, UTP14A, UBA5, PRDM10, USP36, FAM32A, LARP1, EXOSC8, WDR25, GGTLC2,
EXTL3, FBL, ATRIP, TAF2, CNOT1, ELP4, PABPN1, XPO1, UFM1, GTPBP8, RNF4, COPS3, CDC6, ALG13, TIPARP, NUP50, AKIRIN2, CACTIN, COG4, CDC26, TPR, RPL36AL, DDX11, RNF31, POLA1,
URB2, USPL1, SRFBP1, ECT2, COA6, C12orf75, NUDC, AHR, SRRT, USP10, MEPCE, PELP1, EIF5AL1, TAF1, PRR13, POMP, DHX33, STN1, FMC1-LUC7L2, TBCE, HTATSF1, DDX46, POLG2, SSB, CWF19L2,
MCM4, PSMD1, TBCC, DNAJC8, COX19, KRTAP4-2, YY1, ANXA8L1, GAR1, MRPL19, KRT81, DDX1, ACAD9, NAPG, LCE2C, EIF3H, KRTAP5-1, NSUN4, COPG1, BAK1, RPL22, PDAP1, TIPRL, DHFR2, DUXA,
GTF2F1, TADA3, LCE1F, MRPL27, NUP54, NFE2L2, MT1E, ZC3H10, ZNG1C, ZBTB17, RGPD2, SFSWAP, MRPS9, MRPS28, ILF2, SRP72, MRGBP, COQ7, MRPS17, DHX36, WDR55, TAF8, CRCT1, INTS3, EAF1,
DDX41, SMC6, MRPL15, RPL37, RAB18, TANGO6, SMC5, CRLS1, DPH1, RICTOR, THAP1, HNRNPM, TM9SF3, CHMP7, HNRNPCL1, COX15, PDE4DIP, NUP88, GTF3C3, NCAPG2, GAK, DDX23, CIAPIN1, RBMXL1, NDUFB8,
ESF1, FSAF1, PAXBP1, LIN9, PRPF39, LAMTOR3, SSX4B, ANAPC2, TSEN2, SRRM1, TFDP1, TAF7, NDC80, MRPL42, PSMC1, MRPL33, HSPA5, BANP, TAF13, RPRD1B, NRBF2, ANAPC11, KANSL3, TAF6, RTEL1,
CAP1, BRPF1, H2BC11, YJU2B, MRPS31, YME1L1, MRPL30, GABPA, KRAS, RNF103-CHMP3, DPY19L4, COA7, PNISR, LCE2D, EAPP, ZNF207, GAB4, NOC3L, EEFSEC, BCCIP, CDC40, TSFM, VPS45, ATP5MGL, RNPC3,
MIA2, CFAP47, CNTNAP3B, KLF16, TSEN15, COQ3, PRCC, RARS2, BUB1, ZNF492, NOL12, RPN1, SAP30BP, KRTAP5-11, NDUFS3, TGS1, NDUFAF6, LCE2A, LIG1, MAGED4, GTF2IRD2B, DGCR6, CUL2, NCAPD2, EWSR1,
RTN4IP1, ECSIT, NUP205, TAFAZZIN, RBM7, ADAT3, GPATCH1, RAD9A, SEC16A, COX4I1, GET1, ZNF830, THAP11, CXCL2, PPP1R7, ACTB, NRDC, EIF3K, H3C1, RBMX2, HSF2, GINS3, CHMP6, TRIM49D1, CDCA8,
CENPH, NELFE, SPDYE1, LSM7, UQCRQ, UTP3, NFYC, ATP6V1H, ODR4, TEN1, SHQ1, POLR3E, KRTAP9-4, MCM10, SUB1, CENPI, MRPL13, SRP68, NDUFA3, FAM204A, ADAR, FAM25A, LCE3D, SNRPC, TBL1XR1,
ELL, WNK1, ELP5, NCAPH2, PMPCA, GAB1, LANCL3, ZNF236, MIS12, CNOT9, MRPL2, NFYB, SMG7, PSAT1, NUP43, NOP53, EEF1G, H2BC6, CMPK1, DRD5, RAB1B, NUBPL, PTK2, AMD1, TMEM258,
COX5B, FAM86C1P, UQCRB, INO80B, EHMT2, MED29, KCNJ14, ZRANB2, EXOC5, POTEG, H2BC17, ZNHIT6, COA3, CLASRP, MRE11, ELAVL1, ACTR8, ARL1, PLK4, ARHGEF5, MRM2, FOSL1, FECH, SNRPA, KRTAP4-8,
SLC4A7, PKM, ARTN, DCTN2, DHX38, WAPL, ATP6V0B, MBTD1, SMC3, SREBF1, NDUFB5, POLG, TM2D1, SUPT20H, MED8, IFITM3, UNC50, WDR24, MRPL1, HIGD2A, PPRC1, TRAPPC2L, BAG4, UBE2NL, UQCC2,
MRPL58, SIN3A, COX8A, RAB6A, SUPT4H1, TIPIN, STYX, YRDC, CYFIP1, AMY1B, HNRNPA2B1, RRP12, CSTF1, USP8, AOAH, PLCB4, PARN, DENR, TPI1, BTAF1, FCGR1A, KRTAP10-4, SCAF1, TSC22D2, ATP1A1,
DNLZ, ASH2L, ATXN7L3, SLC25A5, MRPL52, PAX1, RNPS1, POU5F1, HIGD1A, H2AC12, SMCHD1, SLC39A10, RAVER2, BUB1B, NDUFAF4, PREPL, TYRO3, PRRC2A, RAMAC, ZNF354B, H2AC20, UBR4, NCK1, SYF2, TIMM22,
TSR3, BACC1, ARL10, UQCRFS1, OTUD5, COX16, GGTLC1, TAS2R46, HPCAL1, ARMC5, VPS16, ATP11B, CENPO, MTRFR, WNT6, RCC1L, TRIAP1, NOM1, LCE1A, SKAP2, RRP36, RAB24, YPEL5, NCAPD3, SFTA2,
ASB7, E2F3, AURKAIP1, RASA4, NKAPD1, H2AJ, LUZP2, H2BC8, INTS1, NDUFA13, RPE, CPSF4, PTMS, RPUSD3, KLRC4, OXA1L, POLR1A, DDX3X, CYC1, AGAP6, ARPC2, NAF1, VBP1, GMNN, KIF20A,
CEBPD, LIMS3, MT1A, ITGB5, TUBG1, GTF3A, MED23, ADNP, ELP6, ATAD2, PRORP, SMARCE1, NFS1, XCL1, SLC30A9, MED15, TRAIP, ESCO2, COX10, BORA, PABIR1, DCAF17, POLR1D, NUFIP1, MPHOSPH8,
EGR2, HUS1, NEMF, HLA-B, PABPC1L2B, PYROXD1, EXOSC10, VCF1, SMNDC1, CRKL, GML, DMAC2, ANKRD34C, MTO1, SKA2, FAM168A, ADAMTSL4, ZFC3H1, YWHAZ, ATP5MJ, ALG12, RBSN, HMGA1, PELO, MICOS10,
RPS6KA6, NDUFAF2, NUP62, PER3, PSMC2, COX18, MBTPS2, TBC1D20, PSMG1, RBM42, NDUFB1, PUM3, COX14, GATA6, BTF3, CLTRN, NDUFAF1, FKBP1A, COG6, PDE6H, B4GALT7, GTF2H3, UBR5, PSMD8, PIH1D2,
DIP2B, UBC, UFSP2, H3-4, EP400, MIX23, CSTA, LHFPL4, ZBTB41, RIMBP3B, UBE2D3, RNF19A, USP7, ZFP42, CAMSAP2, HNRNPA1, TRMT61A, EIF1AY, INTS14, RAD51C, CISD1, IL31RA, TSEN34, RBM39, SOX9,
GPR61, DMAC1, POU2F1, KRT8, NSMCE3, CKAP2, CWF19L1, IFT81, ANXA8, H2AB3, LENG8, TADA2B, PPP1R14C, LEMD3, H2AC4, ATP11C, IL17RA, DNAJC16, H1-2, RFC1, DDI2, BAZ1B, NDUFV2, HLA-A, MRPL12,
TM2D2, COG2, COMMD3, SCARF1, COQ5, PRAMEF22, GEN1, KIFBP, LLPH, ELK1, ADCK2, KDM1A, VEZT, ERVW-1, DPY30, DMRTC1, TUBA3D, PSMD12, SOX30, CDIN1, SKP2, DNAH7, ARMC1, AHCYL1, EXOC7,
TAF5L, CENPT, EIF4G1, RALBP1, LRTM1, PANX3, TUBB2B, GRB14, EFR3A, NDUFAF8, UQCC1, EBPL, TFG, SPANXN5, SURF6, TRIM61, POLR3D, MRPS15, SLC25A33, STIP1, H2AC18, KCNJ9, CEP350, TGIF1, AKT1,
NCKAP5L, CCNYL1, RNF223, GMPS, RPUSD4, LCE5A, F8A3, DUSP12, SSX5, H2AC6, ACTR6, CCDC144NL, NGLY1, ULBP2, H4C11, BFSP1, VCX2, SLC33A1, GRIK5, NSMCE4A, CPAP

Cells: SF295 (Glioblastoma Cell Line)
Setup: Timecourse, 14 Days
Phenotype: cell proliferation
